Imiquimod (maleate)_J82
Homo sapiens, Harmonizome dataset Tahoe Therapeutics Tahoe 100M Perturbation Atlas

Imiquimod (maleate) perturbation in J82 cell line (Tahoe Therapeutics)

Set type: drug perturbation
Association: gene-drug perturbation associations by differential expression of gene following drug perturbation
Measurement: gene expression by RNA-seq

Increased expression (100):
TRIO, FNDC3B, UGCG, NAV2, AKAP12, DLG1, PLOD2, HSP90AB1, UBA6, GBE1, ATP13A3, HSP90AA1, ABCA1, KLF7, PTPRJ, KMT2E, ZNF292, SET, B4GALT5, HELZ, TPM3, AFAP1, PDS5B, SQSTM1, KDM6A,
SPTBN1, MSN, RUNX1, MYOF, SLC2A3, GOLGA4, FLNB, ITCH, TGFB2, DST, SUCO, MYH9, KMT2C, KRT8, KIF13A, MAP4K5, NUP153, SPAG9, DPM1, NUP58, PFKP, RAB6A, DTNA, NOP58, TMEM178B,
QKI, DSCAM, USP12, SLC12A8, PTBP2, PTPN14, RYBP, USP9X, SLMAP, CADM1, DENND4C, PTPN1, YEATS2, YWHAZ, NALF1, UBC, SMCHD1, PACSIN2, FCHSD2, TFG, NAMPT, CAMTA1, HPS3, BRD2, PLK2,
BBX, PLIN2, NPM1, XPO1, ADAM9, ATP11B, SETD5, MACF1, PTPRM, ZMYM2, FAR1, MEF2A, RAD23B, FRMD6, RBPJ, SBF2, TPD52, RNF145, NFAT5, ENO1, FOSL1, GSK3B, KDM2A, ANO6, PDE10A

Decreased expression (100):
HLA-B MT2A EXT1 CD44 NDRG1 GAPDH MT1X FTH1 LOC112694756 SLIT2 F3 HLA-C GLIS3 PHLDB2 FTL ACTG1 IGFBP3 TMSB10 SMURF2 RPL35A CXCL8 UGGT2 OSMR PALM2AKAP2 PODXL
GNB1 ERBIN GOLGA3 C6orf62 PLSCR1 ZNF432 CAVIN1 TUBB4B INTS6 SMC4 STARD13 IFI6 VCL RPL23 VDAC1 TUBB ABL2 PRRC2B HERC4 RPS6 RANBP17 EIF1 DIAPH3 RIMS2 RPLP2
ITGA3 FLNA ARF1 DCBLD2 EIF3H NABP1 BPTF LOX GANAB SH3RF1 ARL6IP1 DPYD PDCD6 FUS VTI1A S100A10 MYL12B EGR1 FHL2 DDX5 IARS1 NSD2 RPL34 RAD21 TBCA
SCLT1 CALM1 RPL37 EIF4G3 MARCKS ASAP1 ARID5B DNAH11 RPL12 RBMS3 CTSD RAB7A SEMA3C SLC38A2 CCND1 RBBP6 CD59 HMGB1 EIF5B E2F3 LMNA RAB2A NEDD4L HEG1 PDLIM5
